Gene list: Raloxifene
Species: Homo sapiens
Database: Enrichr library LINCS L1000 Chem Pert Consensus Sigs
Set type: genes differentially expressed after treatment with a drug or compound
Resource: https://maayanlab.cloud/sigcom-lincs/#/Download

Up-regulated or higher (248):
AACS, ACACA, ACAT2, ACD, ACLY, ACO1, ACOX2, ACSL1, ACSL3, ADI1, ADIPOR2, AGR2, AKR1B10, AKR1C1, AKR1C2, ALAD, ALDH1A1, ALDH2, ALDH3A1, ALDOC, ANXA5, AQP9, ARL6IP5, ATP1B1, ATP6V0C,
ATP6V0D1, ATP6V0E1, ATP6V1D, ATP6V1G1, ATXN1, BASP1, BNIP3L, CAMK2N1, CAPG, CAPZB, CARHSP1, CCR1, CD164, CD36, CD9, CEACAM5, CEACAM6, CES1, CETN2, CITED2, CLCA2, CLIC3, CLN3, COG7, COPA,
COXFA4L2, CPD, CRYBG1, CSF2RB, CST3, CSTA, CSTB, CTSH, CTSK, CTSL, CYB5A, CYFIP1, CYP1B1, CYP51A1, DAD1, DAPK1, DAZAP2, DBI, DDIT4, DHCR24, DHCR7, DIO1, DMXL2, DUSP6, EBP,
ECM1, ELOVL6, EMP3, ENO2, ERG28, EZR, F13A1, F5, FADS1, FADS2, FASN, FBN2, FBP1, FCER1G, FCN1, FDFT1, FDPS, FGFBP1, FN1, G6PD, GANAB, GASK1B, GATA2, GDE1, GLUL,
GNPDA1, GPER1, GPNMB, GPRC5A, GPX2, GRN, GSAP, GSTA4, HMGCR, HMGCS1, HMOX1, HNMT, HOPX, HSD11B1, HSD17B12, HSD17B4, HSD17B7, ID2, IDH1, IDI1, IFITM3, IGFBP2, IGFBP5, IL1RN, INSIG1,
KCTD12, KIF20A, KMO, KYNU, LDLR, LGALS1, LGALS3, LGR5, LILRA2, LIPA, LIPG, LMO4, LPIN1, LRIG1, LRRC17, LSS, LTF, LYST, LYZ, MAFB, MAGED1, MAN2A1, MAP4K4, ME1, MEIS2,
MGP, MGST3, MMP1, MSMO1, MSRB1, MVD, MYO5C, NAGK, NEU1, NPC1, NPC2, NPY, NQO1, NRP1, NSDHL, NTS, NUPR1, ODAM, OXA1L, PCP4, PCYT2, PFKL, PGD, PGK1, PHYH,
PIR, PKM, PLA2G2A, PLPP3, PNPLA3, POR, PPIC, PRDX1, PRKCD, PYCARD, QPRT, RAD23B, RAP1GAP, RBM47, RBMS1, RDH11, RHOB, RNASE2, RNF130, RNF167, RTL8C, S100A11, S100A9, S100P, SC5D,
SCARB1, SCD, SELENOP, SELENOT, SERINC5, SERPINB2, SH3BGRL, SLC12A2, SLC25A1, SLC2A3, SLC2A6, SLC38A6, SLC47A1, SLC5A6, SLC7A11, SOX9, SPP1, SPTSSA, SQLE, SQSTM1, SRC, SREBF1, SREBF2, SRSF1, STATH,
STEAP1, SULT1A1, TBC1D9, TBL1X, TECR, TJP2, TKT, TM7SF2, TMEM135, TMEM97, TMSB15A, TNFAIP2, TNKS2, TOX3, TSC22D3, TSPAN8, TXNIP, UAP1L1, VAT1, VSNL1, WIPI1, ZFP36L2, ZNF91

Down-regulated or lower (246):
ABCG1, ACSL5, ACTA2, ADCY7, ADGRF5, ADGRG2, ADIRF, ANPEP, APOBEC3G, AQP8, AREG, ARHGEF10, ARNT2, ASS1, ATF3, AXL, BEX1, BIRC3, BLVRA, BOP1, BST2, BTG3, CA12, CA2, CCN1,
CCP110, CCT2, CD38, CDKN1A, CLIC5, COL2A1, CRABP1, CRYAB, CTSD, CXCL11, CXCL12, CXCL14, CYFIP2, DAXX, DDB2, DDX21, DDX50, DKK3, DLC1, DNAJC12, DNAJC2, DNAJC6, DNPH1, DOCK4, DSP,
E2F3, EDN1, EGR3, ELOC, F2RL1, FABP5, FAM216A, FAS, FBLN5, FCGBP, FDXR, FGFR1, FHL2, FJX1, FKBP11, FOSB, FOXF2, FZD6, GADD45A, GBP1, GMFB, GMFG, GNL2, GNPTAB, GPA33,
GPM6B, GPX7, GRB7, HBB, HEY1, HOXC10, HSPA4L, HSPA8, HSPB8, ID1, IDO1, IER5, IFI27, IFI44L, IFI6, IFRD1, IGF1R, IMPA1, ISYNA1, ITGA3, ITIH5, ITM2C, JCHAIN, KCTD9, KIF2A,
KRT17, KRT23, LAMB1, LPL, LY6E, LY75, MAGEA3, MAGEA6, MAMLD1, MCAM, MCTP2, ME3, MET, MFAP3L, MICAL2, MRPS2, MS4A12, MT1M, MTIF2, MUC2, MUC4, MXRA5, MYB, MYBL1, MYL9,
NMU, NNMT, NOLC1, NOTCH1, NPTX2, NPY1R, NUAK1, ODC1, OLFM1, OLFML2A, OSBPL3, OXTR, P2RX5, P3H2, PABPC4, PADI2, PARP12, PCDH17, PCOLCE, PDZD2, PDZK1, PFDN4, PIEZO2, PIGK, PIK3CA,
PLAAT4, PLAT, PLEKHM1, PLS3, PLXNB2, PMAIP1, PNMA2, PNMA8A, PNO1, PODXL, POLR1E, POLR2I, POSTN, PPP1R16B, PRAME, PRSS23, PSMB10, PSMB9, PTGER4, PTP4A1, PUM3, PWWP3A, RBBP8, RCAN1, RCN1,
RGS10, RIPK4, RND3, RPS27L, RRAS2, RRP1B, RSAD2, RTCA, RUNX3, RUVBL2, SAMM50, SATB2, SCGB1D2, SCGB2A1, SCUBE2, SDC3, SELENOW, SEMA3B, SEMA5A, SERPINA5, SERPINE1, SGCE, SIK1, SIPA1L1, SLC22A5,
SLC26A2, SLC26A3, SLC30A1, SLC39A14, SLC7A1, SMURF2, SNAI2, SOX10, SRGN, SRPK1, STK17A, SYBU, SYNPO, TAGLN, TAP1, TES, TEX30, TFAP2C, TFPI2, TGFA, TIMM9, TMEM176A, TMEM176B, TNFRSF10B, TOX,
TPM1, TRIP6, TSPAN13, TSPYL5, TUBB2B, TWNK, TXLNA, UCK2, UTP14A, VCAM1, WDR3, WFDC1, WSB1, XAF1, ZBTB20, ZFAND1, ZMAT3, ZNF239, ZNF281, ZNF544, ZSCAN18
